Gene list: pentetic acid-4669
Species: Homo sapiens
Database: Harmonizome dataset CMAP Signatures of Differentially Expressed Genes for Small Molecules
Set type: small molecule perturbation
Association: gene-small molecule associations by differential expression of gene following small molecule perturbation
Measurement: gene expression by microarray

Increased expression (99):
PLSCR2, CSF1R, LPIN1, NEFM, NEK9, KLHL18, TLN2, STX7, NRP1, NR4A2, TBX6, ARTN, ASCL1, STK17B, ING1, SPANXC, STAT6, EGFR, SRSF5, PATZ1, ZMYND8, ATP1A2, COL4A6, CLTA, CXCR2,
UBA6, PCNX1, FUT6, SCN11A, TXNRD3, APC, DPY19L1, TAF5L, LRP4, PPARA, COX6A2, FAM182A, HSPA6, SPARC, SELENOP, ARAP1, CRP, SENP7, CYP3A5, SLC34A2, SYCP2, PVR, HOMER3, LRRFIP1, SOS2,
ALOX12, RAB6A, ZFHX2, SBNO1, URB1, MORC1, NOD1, IL6ST, CCNJL, APBB1, TRIM22, KLF12, NPC1, RUNDC3A, ARK2N, KLF4, MET, TRIM29, PCDHB3, TLK1, HSD3B1, CXCR4, NR4A1, TFDP3, LLGL1,
GLRA3, TRIM3, PCDHB13, PLEKHG3, ZNF155, GGA2, CUL3, SSX1, TSPAN31, BMP8A, GRM7, HHAT, PCSK6, KERA, PLXNB3, WDR4, TBC1D22B, CRKL, ZNF34, COPG2IT1, FILIP1L, EPHA7, TFEB, TBC1D30

Decreased expression (98):
SLC9A3, CNN1, GPR27, TNFRSF8, EPHA4, SKA1, FAM120C, FRMPD1, AMT, A4GALT, DENND2D, NT5M, CMKLR2, RUNDC3B, MRPL41, SMARCD3, CNNM1, PRB3, PAK3, ZNF205, ABCG2, CDKL3, H4C3, ZNF219, SLC9A2,
REM1, ELMO3, SSBP3, H1-4, TGFBRAP1, ITPKA, TANC2, CIDEB, PPP1R3C, SMG1, ADAM2, H2AC14, FKBP1B, NAALAD2, TRMT9B, H1-3, SCN1B, SCAI, ZNF671, PRR4, SERGEF, CATSPERZ, PLAC8, AGMAT, DDX6,
CEL, NPFFR1, SCUBE3, TCEAL2, THRAP3, RNF2, INF2, FGF23, TGFB1I1, PITPNM1, FLJ21369, PACS1, MGP, IL17RB, CNIH3, IQSEC2, ZNF446, ARMCX4, PRSS8, WNT7A, ADAM23, CD82, TRPV1, CA9, IDI2-AS1,
KCNA5, KPTN, CERT1, SUPT5H, ETNK2, FOXRED2, GLS2, KIRREL1, DRC4, ALS2CL, BDKRB1, MFSD11, HOOK1, LOC100127972, IL6, KRT20, CYSLTR1, GREB1L, SP1, ARL14, HOXA2, PPFIA4, CRISP2
